Organism: Homo sapiens
Source: Enrichr library HDSigDB Human 2021
Set type: gene signatures collected for Huntington's disease research
Resource: https://www.hdinhd.org/

Genes (84):
ALG10, ALG10B, ALYREF, ATF5, CCDC163, COL22A1, DDX39A, DUSP5, FAM135B, FEN1, GADD45B, GIPC3, GLRX5, GSTM1, GSTM5, GUCA1A, GUCA1ANB-GUCA1A, H1-0, H1-2, H2AC18, H2AC19, H2AC4, H2AC8, H2AJ, H2BC11,
H2BC18, H2BC5, H3C13, H3C14, H3C15, H3C2, H4C1, H4C11, H4C12, H4C13, H4C14, H4C15, H4C16, H4C2, H4C3, H4C4, H4C5, H4C6, H4C8, H4C9, HLA-DMA, HMX1, ITM2A, KHDC1, KHDC1L,
KHDRBS3, KLF2, KRT75, MGLL, MPZ, MT1X, MT2A, NEUROD4, NPTX1, ORC6, PLAUR, SGK1, SLC17A7, SLC2A14, SLC2A3, SLC30A3, SNAI1, SNHG3, STK17B, TMPRSS13, TRH, TRIM43, TRIM43B, TRIM49, TRIM49B,
TRIM49C, TRIM49D1, TRIM49D2, TRIM51, TRIM51G, TRIM64, TRIM64B, TRIM64C, TRIM77

Set: Genes Up-Regulated In HD Vs Control iPSCs After 80 D Of Differentiation GSE109534
Study: GSE109534
